# CPC008 HCC515 6H-ncgc00181375-01-10.0

Organism: Homo sapiens
Source: Enrichr library LINCS L1000 Chem Pert
Set type: genes differentially expressed after treatment with a drug or compound
Resource: https://clue.io/

Up-regulated or higher (69):
- DDR1 (discoidin domain receptor tyrosine kinase 1)
- PTPRC (protein tyrosine phosphatase receptor type C)
- TAF4 (TATA-box binding protein associated factor 4)
- PNLIPRP2 (pancreatic lipase related protein 2 (gene/pseudogene))
- TRAM2 (translocation associated membrane protein 2)
- HUWE1 (HECT, UBA and WWE domain containing E3 ubiquitin protein ligase 1)
- TJAP1 (tight junction associated protein 1)
- MARS1 (methionyl-tRNA synthetase 1)
- CD80 (CD80 molecule)
- BAG3 (BAG cochaperone 3)
- IGFBP1 (insulin like growth factor binding protein 1)
- SQOR (sulfide quinone oxidoreductase)
- LMO4 (LIM domain only 4)
- EPAS1 (endothelial PAS domain protein 1)
- BRD3OS (BRD3 opposite strand)
- H2BC8 (H2B clustered histone 8)
- KCND3 (potassium voltage-gated channel subfamily D member 3)
- NR4A3 (nuclear receptor subfamily 4 group A member 3)
- RGS9 (regulator of G protein signaling 9)
- TGFBR2 (transforming growth factor beta receptor 2)
- PSMD10 (proteasome 26S subunit, non-ATPase 10)
- IGHM (immunoglobulin heavy constant mu)
- ABCA5 (ATP binding cassette subfamily A member 5)
- CD164 (CD164 molecule)
- LOX (lysyl oxidase)
- CD163 (CD163 molecule)
- INVS (inversin)
- ETS1 (ETS proto-oncogene 1, transcription factor)
- CHAC1 (ChaC glutathione specific gamma-glutamylcyclotransferase 1)
- RNF34 (ring finger protein 34)
- IFT122 (intraflagellar transport 122)
- ARF6 (ARF GTPase 6)
- KCNK15 (potassium two pore domain channel subfamily K member 15)
- TGFB2 (transforming growth factor beta 2)
- PSMB1 (proteasome 20S subunit beta 1)
- CDV3 (CDV3 homolog)
- KIF18B (kinesin family member 18B)
- ARHGEF18 (Rho/Rac guanine nucleotide exchange factor 18)
- PTPRK (protein tyrosine phosphatase receptor type K)
- BTF3P11 (basic transcription factor 3 pseudogene 11)
- RABEPK (Rab9 effector protein with kelch motifs)
- SMC3 (structural maintenance of chromosomes 3)
- DECR2 (2,4-dienoyl-CoA reductase 2)
- NENF (neudesin neurotrophic factor)
- ITSN1 (intersectin 1)
- PRAMEF11 (PRAME family member 11)
- TBC1D1 (TBC1 domain family member 1)
- ATP6V0E1 (ATPase H+ transporting V0 subunit e1)
- CXCR5 (C-X-C motif chemokine receptor 5)
- TCP10L3 (t-complex 10 like 3 (pseudogene))
- IL27RA (interleukin 27 receptor subunit alpha)
- KDM4C (lysine demethylase 4C)
- GMFB (glia maturation factor beta)
- FAM149B1 (family with sequence similarity 149 member B1)
- DKFZP434A062 (uncharacterized LOC26102)
- ITIH4 (inter-alpha-trypsin inhibitor heavy chain 4)
- MBD3 (methyl-CpG binding domain protein 3)
- CCR1 (C-C motif chemokine receptor 1)
- PRPF18 (pre-mRNA processing factor 18)
- KRAS (KRas proto-oncogene, GTPase)
- COPS8 (COP9 signalosome subunit 8)
- KRT31 (keratin 31)
- HMOX1 (heme oxygenase 1)
- TBC1D9 (TBC1 domain family member 9)
- FERMT2 (FERM domain containing kindlin 2)
- COPS7B (COP9 signalosome subunit 7B)
- GAPDH (glyceraldehyde-3-phosphate dehydrogenase)
- KAZALD1 (Kazal type serine peptidase inhibitor domain 1)
- ACSF2 (acyl-CoA synthetase family member 2)

Down-regulated or lower (67):
- CIB2 (calcium and integrin binding family member 2)
- ATP9A (ATPase phospholipid transporting 9A)
- SRGN (serglycin)
- C2orf68 (chromosome 2 open reading frame 68)
- EHD1 (EH domain containing 1)
- PLEKHH3 (pleckstrin homology, MyTH4 and FERM domain containing H3)
- ACOT9 (acyl-CoA thioesterase 9)
- C9 (complement C9)
- SGCB (sarcoglycan beta)
- IL16 (interleukin 16)
- FAM131B (family with sequence similarity 131 member B)
- APEH (acylaminoacyl-peptide hydrolase)
- GDI2 (GDP dissociation inhibitor 2)
- H3C8 (H3 clustered histone 8)
- USP22 (ubiquitin specific peptidase 22)
- FUT9 (fucosyltransferase 9)
- ABHD5 (abhydrolase domain containing 5, lysophosphatidic acid acyltransferase)
- RETREG2 (reticulophagy regulator family member 2)
- CASP6 (caspase 6)
- HHEX (hematopoietically expressed homeobox)
- BNC2 (basonuclin zinc finger protein 2)
- B3GALT1 (beta-1,3-galactosyltransferase 1)
- CPNE6 (copine 6)
- DPYD (dihydropyrimidine dehydrogenase)
- AKR1C1 (aldo-keto reductase family 1 member C1)
- ATF4 (activating transcription factor 4)
- PPID (peptidylprolyl isomerase D)
- EIF4A1 (eukaryotic translation initiation factor 4A1)
- ABCG1 (ATP binding cassette subfamily G member 1)
- COPZ2 (coat protein complex I subunit zeta 2)
- NOL7 (nucleolar protein 7)
- BCAT2 (branched chain amino acid transaminase 2)
- FBLN1 (fibulin 1)
- DOK4 (docking protein 4)
- ATP2A3 (ATPase sarcoplasmic/endoplasmic reticulum Ca2+ transporting 3)
- NT5DC2 (5'-nucleotidase domain containing 2)
- PIK3R3 (phosphoinositide-3-kinase regulatory subunit 3)
- CCKBR (cholecystokinin B receptor)
- EHMT1 (euchromatic histone lysine methyltransferase 1)
- OR2W1 (olfactory receptor family 2 subfamily W member 1)
- ARFRP1 (ARF related protein 1)
- EMC7 (ER membrane protein complex subunit 7)
- CACNA1I (calcium voltage-gated channel subunit alpha1 I)
- ATP13A3 (ATPase 13A3)
- CLTB (clathrin light chain B)
- CASP10 (caspase 10)
- DRG1 (developmentally regulated GTP binding protein 1)
- TMEM109 (transmembrane protein 109)
- ALDH6A1 (aldehyde dehydrogenase 6 family member A1)
- RFPL2 (ret finger protein like 2)
- IDH2 (isocitrate dehydrogenase (NADP(+)) 2)
- OPLAH (5-oxoprolinase, ATP-hydrolysing)
- DNAH9 (dynein axonemal heavy chain 9)
- AOAH (acyloxyacyl hydrolase)
- GLP2R (glucagon like peptide 2 receptor)
- SOX11 (SRY-box transcription factor 11)
- HNRNPL (heterogeneous nuclear ribonucleoprotein L)
- NOLC1 (nucleolar and coiled-body phosphoprotein 1)
- LMF2 (lipase maturation factor 2)
- IFNA2 (interferon alpha 2)
- GYG2 (glycogenin 2)
- FGA (fibrinogen alpha chain)
- SLC22A5 (solute carrier family 22 member 5)
- NPR2 (natriuretic peptide receptor 2)
- ALDH3A2 (aldehyde dehydrogenase 3 family member A2)
- DNAH3 (dynein axonemal heavy chain 3)
- AURKA (aurora kinase A)
